Set: MCF7 ENTINOSTAT 1ΜM 24H
Species: Homo sapiens
Database: Enrichr library Sciplex Drug Perturbation Signatures 2025
Set type: genes differentially expressed after treatment with a drug or compound
Resource: https://jaspar.elixir.no/

Up-regulated or higher (498):
STON2, ARID5B, GPR173, SGCG, HDAC8, THRB, EIF4H, GSN, MYO5B, HIP1, PLIN3, TTBK2, TGFB1, MGST1, PTPN21, KRT13, AMZ1, SUCO, SDK2, ID3, ALDH1A2, DNAH14, BRWD3, KTN1, TSC22D2,
DOCK3, H1-2, TLE2, CD47, HTR1E, KAZN, NPNT, BMPR1B, ITPRIPL2, PYROXD2, TPM4, TRIP11, CMBL, BMP7, RAPH1, HIVEP3, KIAA1217, STC2, SPTBN1, CYRIB, OVOL2, ITGA2, CRABP2, SERPINA3, FBXO16,
AFF1, ERC1, ORAI2, CENATAC, ZDHHC5, LURAP1L, BMERB1, ATP2C2, PRCP, HLTF, FERMT2, DENND2C, CPNE4, NHSL3, CBX6, CRYBG1, SMARCD3, SYTL2, KSR1, CSTF3, KRT18, INTS12, ATP2A3, GPD1L, DNAJC12,
TBL1X, ARRB1, DST, PCNX2, ADGRG1, CSRP1, DSC3, JAK1, NDUFA1, IDS, ZNF704, SUPT3H, SORT1, PLEKHH2, ELF3, TXNRD1, PCDHB16, KYAT1, TNFRSF11B, BCL11B, PAWR, RPS6KA2, CSTB, MARCHF8, FBXL2,
GSE1, GNA14, CNNM2, EML2, PACS1, CERS4, ADAM9, POTEF, NOTCH3, TGFB2, EPB41L5, PHLDB2, NEDD8, ECE1, HLA-B, ENAH, PHACTR4, TOB1, MLLT3, AKAP10, DLG5, PKN1, ANKRD23, SNX24, LMTK3,
SH3PXD2B, TFPI, SCNN1A, TRAFD1, COBLL1, CYP24A1, CLMN, RNF19A, USP3, ADGRV1, FER, ST3GAL1, BAG1, CEP95, KCNH8, RNF24, SFXN1, NKAIN1, MPP2, MITF, GREB1, CXXC5, MAP1B, DCP1A, CACNB4,
SLC2A6, XRCC5, GDPD1, ACSS3, MRC2, NPY1R, OBSL1, RAP1GAP2, MPP7, FN1, TRERF1, MKLN1, SLC9A1, SLC6A14, SUSD4, PREX1, NME7, TANC2, HMCN1, MARCHF9, MYADM, SETD7, PAPSS2, EXOC6B, KDM5B,
NCEH1, SLC4A7, RBPMS, MAML2, INVS, PLAC1, DSCAM, ATP2B4, SMAD3, PEX11A, MORF4L2, PBX1, MYCBP2, CEP120, IBTK, SLC2A14, BASP1, SEMA3B, ABCC3, CORO2A, ZBTB20, SSH2, GDF15, AKR1A1, NCOA3,
CTNNA3, LPP, DNASE1L1, IGFBP5, RTN3, SLC7A2, AAK1, NBPF19, PADI3, ABHD12, ZNF804B, TMEM135, RARS1, MAP3K20, STXBP1, XKR6, HIBCH, KLHL5, LRCH1, OLFM2, CA12, VAV3, NCAM2, MED12L, PXDN,
IER3, MEGF9, MEF2D, ELOVL7, B4GALT1, MYO18A, VPS54, NHS, IGF2BP2, CHCHD10, PHF21A, PPP1R9A, TPT1, MUSK, QPRT, FAXDC2, MGLL, MED13L, SYBU, CYFIP2, MIPOL1, KRT19, DIAPH2, PTPRK, NXPE3,
SERP1, PIK3C2B, BRAF, NF1, AQP3, KIF5C, HMMR, LRMDA, FKBP14, NOTCH2, MMP12, S100A14, CMTM8, TTC28, RHOD, SYT12, ATOX1, RAB31, PTMS, KRT8, UBL3, SAMD4A, SRGAP1, RIPOR3, FNDC3B,
MUC16, MAL2, AREG, APOD, TSPAN1, GOLM2, SLC11A2, RAI14, S100A11, SPATA6L, KCND3, GSTM3, CAMK1D, CAV1, FOXP1, ST7L, SACK1A, PTPRE, GLS2, STAT6, PIK3R3, MTMR3, ADD3, FBXW8, TLCD2,
MSI2, SLC37A3, SLC10A7, MYO5A, WWP1, SLC25A25, RNF150, POLD2, SECISBP2L, UBE2H, ISG20, SOX4, CTSH, HERC6, TIMP1, ALDH3B2, MREG, LGALS8, SLC39A6, TIMP3, ZNF462, PARP8, MYO1B, ABTB2, SYT17,
SYDE2, NT5E, UBE2E2, HDX, TEX14, PCCA, TPD52, HILPDA, PRKG1, KCNMA1, NMNAT2, BCL2, NECAB1, PRPF40B, NAV1, SULT2B1, PPM1E, EPB41L1, ANP32E, ACTG1, PHF21B, OSBPL10, UQCRB, CLDN4, DFFA,
CHST11, MYO6, ZNF217, SCAMP5, MAPK10, KANK1, RAB29, TNFAIP8, FASN, PRICKLE2, INSR, SLC41A2, ROBO1, PGPEP1, ST3GAL2, VMP1, KRT80, SPTSSB, LPIN1, BCAM, CLDN9, CEACAM6, KLF12, XBP1, DPEP2,
PALLD, ARHGAP12, BLVRB, FAM120AOS, ZMYND8, NABP1, ABCA12, ARHGEF3, FHIT, UGCG, MLXIP, PON2, IKZF2, NECTIN3, BCAS4, BABAM2, ADGRL1, RORA, ADAMTS17, ZFAND3, S100A10, NR6A1, KIF27, HIPK2, PNKD,
PPP1R3B, GIPR, EDC3, PRLR, CAPN8, MIDN, ATAD1, IGF1R, SCD, FAM53C, LMNA, DHRS2, TRIM2, COL4A5, RBM47, LIMS1, KYAT3, KYNU, EEIG2, SMURF1, PCED1B, MARCHF10, RGS17, LIMA1, RFTN1,
NCOA7, RHOBTB3, PKD1L2, ARFGAP3, ID2, HSPB8, SEMA4B, DLGAP5, LMTK2, DOCK4, ERRFI1, MAGED1, KLHL23, RNF223, CADPS2, TACSTD2, BCAS1, GNAS, RBMS1, KANSL1, KDM4B, MYO10, MACC1, BCOR, MYL12B,
RITA1, SHLD2, CUEDC1, ARHGAP32, TUBA1A, BCAS3, TMC6, ACTN4, PRELID2, HSH2D, LTBP4, KIF13B, CCN5, SAMD12, DNMBP, EFHD1, INPP4B, JAZF1, NBPF14, HSPB1, CXCL12, RIMS2, DDIT4, PRKCH, LRRC37A3,
PRRT3, LNX1, TSPAN15, ERBB4, PLS1, RBM41, SYNJ2BP, AHCYL1, GLRA3, NCKAP5, FUT8, ABI2, GLCCI1, ANK3, ARHGEF2, NUCB2, MECOM, DOCK5, ANXA9, RDX, AFAP1L2, MIA3, NELL2

Down-regulated or lower (498):
ABHD2, ABR, ACAP2, ACTN1, ACTR2, ADAMTS19, ADCY1, ADCY9, ADNP, ADRM1, AGAP1, AGO2, AGR2, AHCYL2, AHI1, AHNAK, AK1, AKAP9, ALCAM, ANAPC5, ANKRD11, ANP32B, AP2S1, APBB2, APPBP2,
ARID1B, ARID2, ARID4B, ARL6IP1, ARSG, ARTN, ASH1L, ATAD2, ATOSA, ATP2B1, ATP5F1B, ATP9A, ATXN1, ATXN7L1, AVL9, BAZ1A, BICDL1, BIRC6, BLTP2, BMPR1A, BMPR2, BPTF, BRCA1, BRCA2, BRIP1,
BSG, BTBD7, CACNG4, CADM1, CALCR, CAMKMT, CANX, CAPZB, CBX5, CCDC125, CCDC170, CCND1, CCNI, CCSER1, CD81, CDC42SE2, CDK12, CDK13, CDK17, CDK19, CDKAL1, CELSR1, CENPB, CENPP, CEP350,
CHLSN, CKAP5, CLDN3, CLIP1, CLPTM1, CLTC, CNKSR3, CNOT1, COA1, COG5, COMMD10, COP1, COPE, CORO1B, COX4I1, CPNE3, CREBBP, CSDE1, CSE1L, CSNK2A2, CST3, CTNND2, CTSA, CUX1, CYBA,
DAG1, DCAF7, DCDC2, DDX6, DEK, DENND1A, DGKH, DHDDS, DHTKD1, DIDO1, DLG1, DNAJB6, DNAJC5, DNASE2, DNM2, DNMT1, DOCK1, DSPP, DSTN, EEA1, EEF1D, EHBP1, EIF3B, EIF4G1, ELF2,
ELOF1, EMP2, ENO1, ENOSF1, ENSA, EP300, EPCAM, ERBB3, ERBIN, ESR1, ESYT2, EVL, EXOC6, EXT1, EZH2, FAF1, FAF2, FANCA, FANCI, FARS2, FAU, FBXL17, FBXL20, FBXW11, FCHSD2,
FLNB, FMN1, FNBP1, FOXK1, FOXK2, FREM2, FRYL, FUS, FXYD3, G3BP1, GAN, GAPDH, GATA3, GFRA1, GGA2, GLG1, GMDS, GNAQ, GNB2, GOLGA2, GOLGA4, GPATCH2, GPC6, GPHN, GRB2,
GTF2I, HACD2, HDLBP, HEATR6, HECTD1, HERC1, HM13, HMGN1, HNRNPAB, HNRNPC, HNRNPF, HNRNPU, HNRNPUL1, HP1BP3, HS3ST3A1, HS6ST3, IFI6, ILF3, IQGAP1, ITGB4, ITSN2, KAT6B, KDELR2, KMT2C, KMT5B,
KPNB1, LARGE1, LDLR, LGALS12, LIN52, LLGL2, LMBR1, LOC112694756, LPCAT1, LRBA, LRCH3, LRIF1, LRIG1, LRP10, LRP1B, LSM14A, LY6E, MACROD2, MALRD1, MAML3, MAP2K1, MAP3K2, MAP3K3, MAP3K7, MAP4,
MAPK6, MAPKAP1, MARCHF6, MARK3, MAVS, MAZ, MBD5, MCCC2, MCM9, MDM2, MED13, MIS18BP1, MKI67, MLEC, MLPH, MON2, MROH1, MRPL13, MTDH, MYBL1, MYL6, MYO5C, MYOF, NCOA2, NEK7,
NFATC2IP, NHSL1, NIPBL, NKTR, NOL11, NOS1AP, NPAS3, NR2F2, NRG3, NRIP1, NSD2, NSMCE2, NTN1, NUCKS1, NUFIP2, NUP214, OS9, OXR1, P4HB, PA2G4, PABPC1, PAN3, PATJ, PBX3, PCDH7,
PCNT, PCNX4, PCYOX1, PDS5A, PDS5B, PFN1, PHC3, PHIP, PIEZO1, PIK3R1, PITPNC1, PKM, PKN2, PKP4, PLEC, PLXDC2, PMEPA1, POLR1A, POLR2A, PPDPF, PPFIA1, PPIB, PPM1D, PPM1H, PPP1R13B,
PPP2R5C, PPP2R5E, PPP3CA, PPP4R3A, PPP4R3B, PPP6R2, PPP6R3, PRKAR1B, PRKDC, PRKRIP1, PRPF6, PRRC2C, PSEN1, PSMD1, PSMD5, PSMD6, PTGES2, PTGES3, PTPN1, PTPRA, PTPRF, PTPRG, PUS7, QKI, R3HDM2,
RAB11FIP3, RABEP1, RABGAP1, RABL6, RACK1, RAD51B, RALGAPA1, RANBP17, RAPGEF1, RASA2, RBL1, RBM39, RCOR1, RERE, REV3L, RNASE1, RNASE3, RNF115, RNF216, RPL11, RPL12, RPL15, RPL18, RPL23A, RPL28,
RPL29, RPL30, RPL32, RPL35, RPL37, RPL37A, RPL39, RPL7, RPL7A, RPLP0, RPLP1, RPLP2, RPN1, RPRD2, RPS11, RPS14, RPS15, RPS17, RPS18, RPS2, RPS21, RPS29, RPS3, RPS4X, RPS5,
RPS6, RPS6KB1, RPS7, RPS8, RSL24D1, RSRC1, RTF1, SACK1B, SAMD1, SCAMP2, SCUBE2, SDK1, SEC11A, SEC62, SECISBP2, SEMA3C, SENP6, SET, SETD2, SFXN2, SH3BP5, SIDT1, SIPA1L3, SKA2, SLC12A2,
SLC1A5, SLC24A3, SLC25A1, SLC35E1, SLC44A1, SMG6, SMYD3, SON, SOS1, SPAG9, SPIDR, SPIRE1, SPOP, SREBF2, SRRM1, SRSF4, SSR4, ST6GALNAC2, STAG2, STARD13, STAU1, STK24, STRN3, STX8, SULF2,
SYAP1, SYNCRIP, SYNGR2, TAF1, TAF15, TAF3, TAPBP, TBC1D5, TBL1XR1, TBX2, TCF20, TET2, TEX2, TFAP2C, TFF1, THRAP3, THSD4, TLE1, TLK2, TMBIM6, TMCC1, TMED8, TMEM150C, TMEM245, TMEM87A,
TMPRSS4, TMTC2, TNPO3, TNRC18, TOP1, TP53, TPI1, TPR, TRAP1, TRAPPC9, TRIM33, TRIM37, TRIP12, TRPM7, TRPS1, TTF2, TUBA1B, TUBB, TUBB4B, TUBD1, UBA1, UBE2R2, UBE2Z, UBR3, UBTF,
UPF2, USP32, USP34, USP8, VAV2, VPS13B, VPS51, VPS72, VSIG10, VTI1A, WWOX, XPO4, YWHAE, YWHAZ, YY1, ZDHHC20, ZER1, ZHX3, ZMYM2, ZNF33A, ZNF407, ZNF638, ZXDC
